ADAR E861A Fetal Liver Mutant GSE58917
Mus musculus, Enrichr library RNA-Seq Disease Gene and Drug Signatures from GEO

Study: GSE58917
Set type: genes differentially expressed between conditions of a GEO RNA-seq study
Resource: http://www.ncbi.nlm.nih.gov/geo/

Up-regulated or higher (498):
Aars1 AC152063 Actb Actg1 Actr3 Adar Afp Agrn Ahsg Akr1a1 Akr1b1 Alb Aldoa Ambp Ampd2 Ankfy1 Apoa1 Apoa2 Apobec3 Apoc2 Apoe Apol9b Apom Arf4 Arhgdib
Arpc1b Arpc2 Atf4 Atf5 B2m Bax Bex1 Bex2 Bex3 Bex4 Bnip3 Brcc3 Bst2 Btf3 C2 C3 Calr Capza2 Ccnd2 Ccnl2 Cct3 Cct7 Cd164 Cd47 Cdkn1a
Cdkn1c Cfb Cfl1 Chmp4b Clic1 Clk1 Clu Cmpk2 Cmtr1 Cnbp Coro1a Ctnnb1 Ctsc Ctsd Ctsl Ctsz Cxcl10 Daxx Dcp2 Ddit3 Ddx24 Ddx3y Ddx60 Dgat2 Dhx58
Dlk1 Dnaja1 Dtx3 Dtx3l Eef1a1 Eef1b2 Eef1g Eif2ak2 Eif2s2 Eif2s3y Eif3c Eif3f Eif3m Eif4a1 Eif4a2 Eif4ebp1 Eno1 Eprs1 Erap1 Erdr1x Ero1a Esd Etnk1 F2 Fabp5
Fdps Fga Fgb Fgg Fnbp4 Fndc3a Fth1 Ftl1 Tbrg1 Gapdh Gars1 Gbp2 Gbp3 Gbp6 Gbp7 Gbp9 Ghitm Glud1 Gm10177 Gm10275 Gm10288 Uba52rt Gm12918 Gm15500 Rpl35rt
Gm29216 Gvin2 Gm4332 Iigp1c Rps7-ps3 Gm6548 Gm7536 Gvin4 Gm9843 Gpc3 Gpx4 Grina Grn Gstm1 Gstp1 Gtpbp2 Gvin1 H1f0 H2-D1 H2-K1 H2-Q10 H2-Q4 H2-Q6 H2-Q7 H2-T22
H2-T23 H2-T24 H3f3b Hap1 Hba-a1 Hba-x Hbb-bh1 Hbb-y Helz2 Herc6 Herpud1 Hint1 Hk2 Hmga1 Hmox1 Hnf4a Hpx Hsp90aa1 Hsp90ab1 Hsp90b1 Hspa1a Hspa1b Hspa5 Hspa8 Hspa9
Hspe1 Hsph1 Ifi203 Ifi204 Ifi27 Ifi35 Ifi44 Ifi47 Ifih1 Ifit1 Ifit2 Ifit3 Ifit3b Ifitm3 Igf2 Igfbp1 Igfbp4 Igtp Iigp1 Ints6l Irf1 Irf7 Irf9 Irgm1 Irgm2
Isg15 Isg20 Itga2b Itgb1 Itih2 Itih3 Itm2a Itm2b Jun Kng1 Krt18 Lamp2 Laptm4a Laptm5 Ldha Lgals3bp Lgals8 Lgals9 Lonp1 Lpl Luc7l3 Ly6e Ly6a M6pr Manf
Map2k1 Mdm4 Mest Mif Mitd1 Ifi211 Morf4l2 Mov10 Mpeg1 Mpo Mpp1 Mrpl30 mt-Co1 mt-Co2 Mt1 Mt2 Mx1 Mx2 Myc Myl6 Naca Nampt Nars1 Nlgn2 Nlrc5
Nme2 Nmi Nop56 Npc2 Npm1 Nsmaf Nub1 Nucleolin Oas1a Oas1b Oas1g Oas2 Oas3 Oasl1 Oasl2 Ogfr Ogt Oit3 Osgin1 P4ha1 P4hb Parp10 Parp11 Parp12 Parp14
Parp9 Pck2 Pcsk9 Pdia3 Pdia4 Pdia6 Peg3 Pf4 Pfkp Pfn1 Pgam1 Pgk1 Pgm2 Phgdh Gpi1 Pim1 Pkm Plac8 Plg Plin2 Pml Pnp Pnpt1 Ppa1 Ppbp
Ppia Ppib Ppox Ppp1r15a Prdx1 Prdx6 Psap Psat1 Psma4 Psma5 Psmb1 Psmb10 Psmb4 Psmb7 Psmb8 Psme1 Psme2 Ptges3 Pttg1 Rack1 Rbbp7 Rbm39 Rbp4 Rigi Rnf114
Rnf213 Rpl10-ps3 Rpl10a Rpl10a-ps1 Rpl11 Rpl13 Rpl13a Rpl14 Rpl15 Rpl17 Rpl18 Rpl18a Rpl19 Rpl21 Rpl22 Rpl23 Rpl23a Rpl24 Rpl26 Rpl27-ps3 Rpl27a Rpl28 Rpl28-ps1 Rpl29 Rpl3 Rpl30
Rpl31 Rpl31-ps8 Rpl32 Rpl34 Rpl35 Rpl35a Rpl36 Rpl36al Rpl37 Rpl38 Rpl39 Rpl4 Rpl41 Rpl6 Rpl7 Rpl7a Rpl8 Rpl9 Rplp0 Rplp1 Rplp2 Rpn1 Rps10 Rps11 Rps12
Rps12-ps3 Rps13 Rps14 Rps15 Rps15a Rps16 Rps16-ps2 Rps17 Rps18 Rps19 Rps2 Rps20 Rps21 Rps23 Rps23-ps1 Rps24 Rps26 Rps27 Rps27a Rps28 Rps29 Rps3 Rps3a1 Rps4x Rps5
Rps6 Rps6-ps4 Rps7 Rps8 Rps9 Rpsa Rrbp1 Rsad2 Rsrp1 Rtp4 Samd9l Samhd1 Sars1 Selenop Selenow Serpina10 Serpina1a Serpina1b Serpina6 Serpinc1 Serpind1 Serpinf1 Serpinf2 Serping1 Serpinh1
Shisa5 Shmt2 Slc25a22 Slc3a2 Slfn2 Slfn4 Slfn5 Slfn9 Snx2 Sod1 Sp100 Sp110 Sp140 Sparc Sqstm1 Srsf5 Ssr2 Stat1 Stat2 Taf15 Tagln2 Tap1 Tapbp Tceal9 Tcirg1
Hc Tdrd7 Tgm2 Tgtp1 Tgtp2 Tmbim6 Tmem176b Tmsb4x Tomm20 Tor1aip1 Tor1aip2 Tor3a Trp53 Tpi1 Tpm1 Tpm4 Tpt1 Trafd1 Treml2 Trf Trib3 Trim12a Trim12c Trim21 Trim25
Trim26 Trim30a Trim30d Trim34a Ttr Txnip Uba7 Ubb Ubc Ube2l6 Usp18 Vars1 Vcpip1 Vegfa Vim Vtn Xaf1 Xbp1 Zbp1 Zc3hav1 Zfas1 Znfx1

Down-regulated or lower (497):
Espl1, Ahctf1, Tmpo, E2f2, Hectd1, Tnpo3, Ago2, Dcaf7, Ncor1, Ehbp1l1, Actn4, Slc25a37, Mcm3, Trim10, E2f8, Aco2, Hmmr, Tuba1c, Prrc2c, Kel, Ptp4a2, Hdgf, Glg1, Asap1, Gypc,
Stag2, Usp9x, Metap2, Xpo7, Luc7l2, Larp4b, Ccnb1, Hnrnpa2b1, Hbb-bs, Ppm1g, Hnrnpul1, Prkar2b, Klf3, Ybx3, Dmtn, Topbp1, Ctsb, Gabpb2, Gm16867, Ank1, Trim59, Alad, Atp5f1a, Mcm4, Hif3a,
Top2b, Eftud2, Tcf3, Ubap2, Usp32, Atp5f1b, Gtpbp1, Eif5, Hmgb2, Kdm5c, mt-Nd1, Rrm2, Paics, Atp1a1, Noct, Wdr26, Parp1, Rpa1, Acp1, Hnrnpk, Kpna2, Purb, Bptf, Srebf2, Cluh,
Camsap2, Anp32b, Cyth3, Ptma, Anapc5, Hnrnpm, Slbp, Arhgap11a, Naa50, Larp1, Odc1, Hebp1, Srcap, Thbs1, Smarcc1, Stmn1, Gmpr, Got2, Cad, Thrap3, Ap1b1, Atp13a3, Fech, Wnk1, Ptpa,
Pom121, Prc1, Ywhaq, Prdx2, Amd1, Pds5a, Son, Gtf2i, Cldn13, Kntc1, Hipk1, Ipo9, Smpd4, Reln, Gata1, Ddb1, Nedd4, Dna2, Tpcn1, Usf3, Kdm7a, Prpf8, Lbr, N4bp2, Tmem131,
Mat2a, Baz1a, Col3a1, Tent5c, Chd4, Ncapg2, Nadk2, Tlcd4, Fasn, Supt16, Polr2b, Tubb4b, Dhcr24, Eif4g2, Tnpo2, Gm10052, Ddx46, Cnot6, Kif20a, Pabpc1, Add2, Sdha, Ppp1r9b, Wdhd1, mt-Nd4l,
Kmt5a, Ints1, Mta2, Hnrnpul2, Ran, Nap1l1, Lars2, Pdha1, Mybl2, Suz12, Sf3a1, Hmbs, Gspt1, Klf1, Srrm2, Smarca5, Ptpn11, Itga4, Dicer1, Slc11a2, Hnrnpu, mt-Nd5, Ermap, Fus, Slc29a1,
Mapk1, Trak2, Nt5dc2, Ell2, Top2a, Ncapd2, Kif23, Urod, Adam10, Ccnf, Cdc6, Atrx, Ifrd2, Isca1, Cpox, Atp2a2, Tal1, Ankrd13a, Smc2, Pclaf, Clspn, Med13l, mt-Cytb, Sfxn1, Pklr,
Ikzf1, Mdc1, Uhrf1, Nucks1, Fn1, Trappc10, Tmem14c, Lpcat1, Gypa, Srrm1, Stx2, Cbx5, Tln1, Ddi2, Fen1, Wrn, Fignl1, Rhag, Cul3, Atad2, Acp5, Api5, Hnrnpf, Ap2a1, Maz,
Mns1, Cul4a, Papola, Ddx3x, Zfpm1, Mims2, Hipk2, Ptbp1, Tpr, Tmem164, Samd14, Dek, Tubb5, Vcp, Gpx1, Cenpf, Tpx2, Psmd1, Cs, Herc2, Khsrp, Ucp2, Hcfc1, Ptbp3, Gm28661,
Galnt1, mt-Nd3, Ranbp2, Xk, Picalm, Polq, Rhd, Aplp2, Lmnb1, Tfrc, Cep250, Sox6, Serbp1, Cltc, Ssx2ip, Cit, Ammecr1, Ckap5, Hectd4, Ccnd3, G3bp1, Apeh, Tlk1, Ogdh, Apob,
Piezo1, Sptb, Dnmt1, Map2k3, Prrc2a, Trim37, Bcl2l13, Gm5641, Syncrip, Kpnb1, Baz1b, Ap2a2, Nsd2, Chd7, Tspan33, Ppp1cb, Gse1, GM15662, Pitrm1, Flna, Ptp4a3, Eif3b, St3gal5, Tfdp1, Srsf2,
Arl5a, Cnot1, Btaf1, Smim1, Add1, Rbbp4, Rad21, Arhgap19, Incenp, Cd24a, Foxo3, Arhgap21, Top1, Gcn1, Psip1, Alas2, Kif11, Bub1b, Zfp91, Plagl2, Mthfd1, Hemgn, Pbrm1, H3f3a, Cdc25b,
Mbnl1, Smarcc2, Slc38a5, Cyb5r3, Aspm, Nup210, Fam234b, Mcm2, Tmcc2, Hnrnpd, Psmd2, Cdc42bpa, Endod1, Eef2, Spire1, Mcm7, Hnrnpab, Epn1, Prrc2b, Agfg1, Slc16a6, Eif3a, Sf1, Smc4, Usp34,
Hmgb3, mt-Nd4, Ubtf, Rcc2, Pnpo, Huwe1, Dhx9, Oaz1, Ca2, Eps15, Knl1, Nopchap1, Wapl, Ubap2l, Racgap1, Capn1, Ddx6, Tuba1b, Brpf3, Anapc1, Polr2a, Tbc1d24, Ccne1, Ccna2, Rb1,
Slc30a10, Eif4g1, Dck, Sf3b3, Slc4a1, Dhrs11, Eif4b, Myh10, Abcb10, Fam120a, Mcm6, Numa1, Col1a1, Glrx5, Aqp1, Nxpe2, Birc6, Ppp2r1b, Nudt4, Eif2s3x, Hba-a2, Azin1, Hk1, mt-Nd2, Ranbp10,
mt-Atp8, Abca3, Fryl, Epb41, Atp2b4, Eif4a-ps4, Ddx21, Ssrp1, Stom, Snrnp200, Ctbp1, Ctcf, Igfbp5, Rmnd5a, Ptdss2, Tnrc6b, Slc20a1, Specc1, Igf2r, mt-Atp6, Sfpq, Dhx15, Odf2, Epb42, Macf1,
Smarca4, Grb10, Ipo5, Hmgb1, Pabpc4, Pcna, Pum2, Arrb1, Tfdp2, Slc43a1, Pigq, Mcm5, Ep400, Anp32e, Rab3il1, Pcyt1a, Ankrd52, Rnf10, Ttyh3, Uhmk1, Abce1, Usp7, Spta1, Tacc1, Slc2a1,
Hbb-bt, Tmod1, Mapre1, Mknk2, Psme3, Rnf123, Ncoa4, Uqcrh, Uba1, Cep76, Ttll12, Rangap1, Caprin1, Hdlbp, Smc1a, mt-Nd6, Kif14, Steap3, Taf1, Tnfrsf14, Celf1, Ssbp3, Srsf1, Acss1, Serinc3,
Fbn2, H2az1, Narf, Cmah, Ift140, Nup153, Dpy19l1, Mki67, Zbtb7a, Lig1, Usp24, Slc16a10, Rrm1, Eef2k, E2f4, Slc39a8, Pdpk1, Ubac1, Psme4, Pcx, Btnl10, Dlst
